Organism: Homo sapiens
Source: Enrichr library Old CMAP
Set type: genes differentially expressed after treatment with a drug or compound
Resource: http://www.broadinstitute.org/cmap/

Up-regulated or higher (100):
A2M ALDH3B1 ANKRD7 BMP1 BTF3P11 CACNA2D2 CCKAR CD80 CHRNA3 CHRNE CKM CLDN18 COL4A1 CYSLTR1 DIXDC1 DOC2B DOCK6 DTNA DYNC1LI2 ELL2 EMX1 FADS3 FANCA FCMR FGF2
GADD45G GBP1 GJA8 GNPTAB GRM1 GSK3A GYPB H3C6 HRH2 IRF2BP1 KDM4C KLF13 KLHL20 KLRD1 LGALS9 LIMK1 LOC100128640 LOC100288944 LTBP4 LZTS3 MACF1 MAP2K5 MAPK7 MCF2L MMP25
MSI1 MYLK MYOF NDST1 NEK9 NEURL1 NF1 NGB NMUR1 NR2F1 NR6A1 NUP214 OPCML OR2F1 PAK1 PAPPA PCDHGA10 PECAM1 PER3 PLCB1 PODNL1 PPARD PPP1R12B RAB14 RALGPS1
RFTN1 RFX2 RIMS2 RNF122 RNF208 RUNX1 SCGB1A1 SLC66A1 SNCA SPTLC3 SSPN SSX1 TECTA TK2 TLX2 TMEM8B TNFSF10 TONSL TREX1 TRIM3 VAV2 WLS ZFP36L2 ZNF37BP ZZEF1

Down-regulated or lower (100):
ACSL4, ADAM15, ADAM23, AMH, ATG16L1, BBC3, BCORL1, C5AR2, CCDC85C, COCH, CUL9, CXXC4, DDX31, DGAT1, DNMT3A, FAM114A2, FAM204A, FBXO31, FBXW7, FCHO1, FGD6, FSTL3, GABRA2, GBP2, HSPA2,
IFI6, IL17RA, ITGA3, ITPKB, JMJD4, KRI1, LHX6, LIN7A, LIN7B, LOC100286895, LOC100288007, LOC729991, LY6D, MAPKBP1, MAST3, MATK, MC1R, MICAL3, MITF, MTNAP1, MVP, NPFFR1, ODF2, OTUB2, OVGP1,
PCBP4, PIGQ, PIK3R2, PITX2, PLEKHM2, PLEKHO1, PODXL2, PPP1R3C, PRR4, PRSS16, PTCD1, PTPRE, RAB3D, RAC3, RNASE2, RNF19A, RNF43, RSPH14, S100A4, SERPINA3, SETD1A, SEZ6L2, SLC12A5, SLC25A23, SLC66A2,
SNAPC2, SPINK5, STBD1, TBC1D17, TCTN2, TFAP4, TGFBRAP1, THNSL1, TMC5, TMEM209, TMEM254, TOM1, TRAPPC2, UBQLN4, USP19, USP27X, VAX2, VNN2, WDR4, XK, ZFP37, ZNF14, ZNF606, ZNF778, ZSCAN26

Gene set: ketorolac-5988
